Organism: Homo sapiens
Source: Harmonizome dataset Carcinogenome Chemical Perturbation Carcinogenicity Signatures
Set type: small molecule perturbation
Association: gene-small molecule perturbation associations by differential expression of gene following small molecule perturbation
Measurement: gene expression by L1000 assay

Increased expression (25):
- CHN1 (chimerin 1)
- P4HTM (prolyl 4-hydroxylase, transmembrane)
- RPL39L (ribosomal protein L39 like)
- MAMLD1 (mastermind like domain containing 1)
- JADE2 (jade family PHD finger 2)
- RRAGA (Ras related GTP binding A)
- GATA3 (GATA binding protein 3)
- DNMT3A (DNA methyltransferase 3 alpha)
- LCN2 (lipocalin 2)
- MAPKAPK5 (MAPK activated protein kinase 5)
- NOTCH1 (notch receptor 1)
- SSBP2 (single stranded DNA binding protein 2)
- NUP133 (nucleoporin 133)
- MLLT11 (MLLT11 transcription factor 7 cofactor)
- PPP1R13B (protein phosphatase 1 regulatory subunit 13B)
- EDEM1 (ER degradation enhancing alpha-mannosidase like protein 1)
- CRTAP (cartilage associated protein)
- CIAO3 (cytosolic iron-sulfur assembly component 3)
- CLPX (caseinolytic mitochondrial matrix peptidase chaperone subunit X)
- CDPF1 (cysteine rich DPF motif domain containing 1)
- CCNF (cyclin F)
- DDX42 (DEAD-box helicase 42)
- TIAM1 (TIAM Rac1 associated GEF 1)
- DIPK1A (divergent protein kinase domain 1A)
- PLSCR3 (phospholipid scramblase 3)

Decreased expression (19):
- SLC35F2 (solute carrier family 35 member F2)
- GOLT1B (golgi transport 1B)
- LDHD (lactate dehydrogenase D)
- GNAS (GNAS complex locus)
- C5 (complement C5)
- TM9SF3 (transmembrane 9 superfamily member 3)
- DSG2 (desmoglein 2)
- ZNF586 (zinc finger protein 586)
- IARS2 (isoleucyl-tRNA synthetase 2, mitochondrial)
- TCERG1 (transcription elongation regulator 1)
- OXA1L (OXA1L mitochondrial inner membrane insertase)
- HERPUD1 (homocysteine inducible ER protein with ubiquitin like domain 1)
- ST6GALNAC2 (ST6 N-acetylgalactosaminide alpha-2,6-sialyltransferase 2)
- SLC7A5 (solute carrier family 7 member 5)
- MAP4K4 (mitogen-activated protein kinase kinase kinase kinase 4)
- HMG20B (high mobility group 20B)
- PEG10 (paternally expressed 10)
- ISOC1 (isochorismatase domain containing 1)
- ALDH7A1 (aldehyde dehydrogenase 7 family member A1)

Gene list: CRCGN013_HEPG2_24H:C16
toluene diisocyanate 5.1 um perturbation at 24 h in HEPG2 (Carcinogenome)
